Gene set: SERPINA6
Species: Homo sapiens
Database: Harmonizome dataset LINCS L1000 CMAP CRISPR Knockout Consensus Signatures
Description: serpin peptidase inhibitor, clade A (alpha-1 antiproteinase, antitrypsin), member 6. This gene encodes an alpha-globulin protein with corticosteroid-binding properties. This is the major transport protein for glucorticoids and progestins in the blood of most vertebrates. The gene localizes to a chromosomal region containing several closely related serine protease inhibitors which may have evolved by duplication events. [provided by RefSeq, Jul 2008] (NCBI Entrez Gene Database, 866)
Link: https://ncbi.nlm.nih.gov/gene/866
Set type: gene perturbation
Association: gene-gene associations by differential expression of gene A following perturbation of gene B
Measurement: gene expression by L1000 assay

Increased expression (250):
NPTX2 S100P PEG3 EIF5A WFDC1 OLFM4 NELL2 CAMK2N1 LCN2 JCHAIN CCNB1 VCAM1 F5 SERINC5 SDC1 SLC25A13 VNN1 NID1 SELENOP SOBP LYZ GUCY2C MAP4K4 DPYSL3 ZIC1
RARRES1 CTNNAL1 COL15A1 ASS1 PROM1 GNPTAB AOC1 FA2H FABP1 CHST15 DEGS1 PDZK1IP1 FRZB COL14A1 CP TSPAN8 CALML5 NAP1L3 BHLHE41 CCP110 SERPINA1 ATP2A3 VDAC1 COMP DUOX2
RTN1 CRIP1 NID2 CEACAM5 CHEK1 BPHL ATAD2 PAK1 SPARC TFF1 H1-10 CXCL12 TMEM176B PRKACB MYO1D RAB4A TADA2A TCN1 SMCO4 RPIA PELI2 SORD NHS SLC7A1 TGFA
CPE ZMYM2 ARFGAP3 RAI14 GCH1 PBX3 SHTN1 COL18A1 COL11A1 AZIN1 HPRT1 LEFTY1 DNAJC6 DIRAS3 PTBP3 EPB41L4B SH3GL2 FERMT1 PABPC3 PUF60 DHFR KRT23 CMPK1 SLC25A46 ADD3
CXCL9 KLK10 LHFPL6 PPA1 COL10A1 KRT20 TM9SF3 PTGER4 PDCD4 COLEC11 NTRK2 ST18 LY75 GPX2 HSD11B2 DTX4 SLC6A14 LOXL1 GMDS DLD RNF144A SLC26A2 FMR1 QPRT C8orf33
AOX1 SREBF1 TOX3 MUC5B PACS2 PACSIN2 LGALS3BP DLK1 CES1 CCL20 PYGB ZW10 CXCL3 NDRG1 SOWAHC DEPTOR FBXO21 CPVL PAH PADI2 MARCKSL1 CDKN1B NVL NUP93 PER3
CADM1 MAP3K5 LIMK2 KAZN PDIA3 EFNA1 SLC22A4 SPAST MAP1B CRISPLD2 GPRASP1 LGALS4 CXCR4 MRPL36 MYBL2 ZEB2 ZNF165 DNM3 FHOD3 ZBTB10 MCAM TRIM36 SLC3A1 HSPA12A RPP38
THBS2 PKP2 KLK8 CHGB RUNX1 BIRC3 PCSK6 GTPBP8 KIAA0513 TKTL1 SLC26A3 ACOT7 ESRP1 DNAJB9 PTHLH RAD23B RFNG AGL FYB1 PSAP DKK3 LCK SMPDL3A TFDP2 XYLT1
INAVA FADS1 WARS1 TUBA4A NKX3-1 RUSC1 HIPK1 FOXN3 PRPSAP1 ESD GSTT1 DAXX SMAD2 INSR TPD52 IRAK3 MCM4 TCEAL2 PDK1 SVIL ST13 BIK HNMT PDE1A NAAA
S100A7 SULF1 CSGALNACT2 GAS2 CDH1 ALAD L1CAM P2RY13 GALNT6 NUAK1 EEF1A2 THY1 RBM3 NLGN4X ATP10B UBE2J1 NXPE3 MTAP DMTF1 PNMA1 FDX1 TTC3 OCRL ASAP2 CCN3

Decreased expression (249):
HOPX HPGD HSPA1A CRABP2 EMP1 GNG11 FABP4 EMX2 LGALS1 RNASE1 CA12 MNAT1 AHNAK LPAR1 ESR1 ECM1 PIN1 MMP1 SRGN DYNLL1 MT1E MBOAT7 CD320 ABCC4 GJA1
RFTN1 TTN FBN2 LRRC17 MAGEA3 FOLR1 DES MOXD1 FN1 PPP1R3C TFPI IFI27 CLU TSPYL5 NPIPB3 CYB5A TMEM158 SPRY1 SFTPD PPIC SLC75A1 SFTPB BDH2 PMP22 DYNLT1
LCP1 COLEC12 FLNC FMOD MYL6B EMP3 SCD5 GPR37 LTF LAT2 RAMP1 CHI3L1 CXCL14 TGIF1 FSTL1 MXRA7 OPHN1 RAB5IF ATP2B4 CD34 ANXA2 SMYD3 BCHE CACNA2D2 GSTP1
PROCR ACTG2 CYTL1 HPGDS CAPG ABL1 CD59 ELK3 CXCL8 PERP UPK1B SPRED2 CARD8 IGFBP6 MLLT11 CERS4 TPM2 CYP4B1 NUP133 NOTCH2NLA UXT UGCG SLN SOCS2 ERBB4
ZBTB20 ACOT9 PXDN NME4 AK1 CNN3 PRKCQ PKIG ADGRF5 MLPH CIAO3 AQP4 STK32B ELOB NEDD4L DRAP1 PDCD5 NPY ABCA3 RRAS2 ADRB2 TNNT1 MEOX2 TRIM38 SPP1
TSPAN13 APOD TMEM147 MT1M SERPINB6 IGF2BP3 NDUFB3 TIMP1 BBOX1 ANXA2P2 EFNB2 GSTZ1 CKM CMTM6 SLC15A2 IER5 MITF WEE1 SOX17 CTSK PRSS8 RUFY2 FJX1 MYL1 CHRNA1
VSIG4 TNNC1 MMP9 MACF1 STAG3 NT5E MRPL17 CD9 PTN CYP2B6 PFKM COMT CD63 TSPAN5 SLIRP EXTL2 CENPE FLRT3 DUSP14 TRAF5 BCL2A1 UBE2L6 ALOX15B WIF1 BTF3P11
HDDC2 S100A8 NNMT EMC3 ALOX5AP GULP1 SWAP70 HEATR1 GTF2H5 S100A11 LDHB CNTN1 POP4 HLA-B ITPKB NEAT1 NIBAN1 EGFL6 MYO6 TNNI2 IFI6 SFTPA2 BLVRB ACSL1 DOK5
MELK UBE2E1 CCND2 SLCO1B3 GUSBP3 HLA-C BCL2L1 MYBPC1 NOTCH2 TPD52L1 POLE2 TPBG ADH5 ATP6V1D PKD2 TNFRSF12A PDGFRA ADIRF TESC TRMT11 DKK1 OSER1 XAF1 TRIP6 ALX1
CD81 MTCL1 THBD CSNK1A1 NPAS3 RAP1GAP COA1 APOC1 TPM4 BAG2 HMBOX1 AKR1B1 BST2 CREB5 UQCRH GLRX PPIE MYOF SLAMF1 MRPL40 SRPX PPP4R1 TARP GYPC
